Gene set: AA-90-YI00_1uM
Species: Homo sapiens
Database: Harmonizome dataset NIBR DRUG-seq U2OS MoA Box Gene Expression Profiles
Description: Dose=1uM, 3-(5-(Aminomethyl)-1-oxoisoindolin-2-yl)piperidine-2,6-dione (Novartis, 59443280)
Link: https://pubchem.ncbi.nlm.nih.gov/compound/59443280
Set type: drug perturbation
Association: gene-drug perturbation associations by differential expression of gene following drug perturbation
Measurement: gene expression by RNA-seq

Increased expression (12):
PPDPF, FBXW5, RPL31, APRT, HSP90AB1, UBE2C, SHISA2, KRT81, UCK2, LY6G6F-LY6G6D, FRG2B, CD151

Decreased expression (1):
ZNF672
